OPN4 knockdown 96h HCC515
Homo sapiens, Enrichr library L1000 Kinase and GPCR Perturbations

Set type: genes differentially expressed after knockdown, knockout, mutation or overexpression of the named gene
Resource: https://clue.io/

Up-regulated or higher (300):
ABCC9, ACAP2, ADAMTS9, AGAP2, AKIRIN2-AS1, ALDH3B2, ANKRD36, APOB, ARHGEF9, ARL6IP1, ARMH3, ATF7IP, ATP5F1A, ATRN, AXIN1, BCKDK, BCL2, C11ORF48, C11orf58, C1orf35, C5AR2, C9ORF38, CCNK, CCT6A, CDK20,
CEP162, CEP295, CES1, CINP, CLPP, CNOT4, COPZ1, CRACDL, CRISP1, CRISPLD2, CTTN, CXCL12, CYP2B6, DBR1, DCAF17, DCAF7, DCP2, DDB1, DEFB1, DIAPH2, DKFZP547G183, DLC1, DNAJB2, DOCK9, DR1,
DRD4, DSCC1, DYRK1A, EDDM3A, EEF1A1, EGR1, EIF3A, ELOA2, EPB41L5, EPS15L1, ERC1, ERCC6L, ESR1, EXTL3, FAM224A, FAM53B, FBXO40, FGF18, FIP1L1, FLT4, FN3K, FRY, FSCN2, FUBP3, FZD4,
GABRG2, GALR1, GCM2, GDAP1, GID4, GNB1, GOT1, GPATCH2, GPR27, GPR87, GRIP1, GSTCD, GTPBP10, GUK1, GUSBP11, H1-3, H1-6, H2AC15, H4C4, HAAO, HCRT, HDDC2, HDGF, HGC6.3, HIKESHI,
HLA-F-AS1, HMGCR, HNF4G, HNRNPUL1, HOXD9, HRH4, HSP90AA1, HSPB1, HTR2B, HUS1, ICE2, IFNA16, IFNA6, IFT54, IL18R1, INPP4B, ISG20L2, KCNC3, KCNH4, KCNH6, KHDRBS1, KIF14, KIF25-AS1, KLRA1P, KMO,
KRT19P2, KRT37, KRTAP2-4, LAPTM4A, LCOR, LILRA1, LINC00588, LLPH, LMTK1, LOC100131298, LOC644450, LRCH1, LRPPRC, LSG1, LZTS1, MAGOH2P, MBL1P, MC3R, MEAF6, MED24, MFAP1, MINDY2, MORF4L1, MORF4L2, MSX1,
MTAP, MTNR1A, MVD, MYH4, MYO1D, MYO7B, NAG18, NCLN, NDE1, NDUFS7, NEUROD2, NF1, NFKB2, NPHP1, NR2E3, NRF1, NRP2, OGA, OPRD1, PABPN1, PATZ1, PCDH11X, PCDHA2, PDC, PDE12,
PDE3A, PFN2, PHF20L1, PIGC, PLA2R1, PLSCR4, PMCH, PMCHL1, PNN, POGLUT1, POLR2B, POU3F4, POU6F2, PPARA, PPARD, PPFIBP2, PPIA, PPY2P, PRKAA1, PROC, PRPF3, PRRC2B, PSMA3, PTTG2, QSER1,
RAB11FIP5, RAB9BP1, RAD21L1, RAD51, RALGAPA1, RARS2, RASGRP2, RBM12, RDH8, RGS7, RHOC, RNF40, RO60, ROGDI, RPL19, RPL23A, RPL32, RPL41, RPL5, RPL7, RPLP0, RPRM, RPS10, RPS14, RPS18,
RPS20, RPS3A, RPS4X, RXRA, SAMD14, SAMD4A, SCAND2P, SCRG1, SEC22A, SEMA3C, SF1, SLC13A1, SLC15A1, SLC25A22, SLC25A31, SLC34A2, SLC52A1, SLC5A12, SLC7A1, SLTM, SMIM8, SNX3, SPAG11A, SPI1, SPO11,
ST20, STAT5B, STK10, STRN, STX2, SUPT20H, TAS2R4, TAS2R8, TCF4, THAP3, TLL1, TOP2B, TP73, TPR, TRADD, TRAK2, TRBV10-2, TRGV5, TRIM52, TSPAN9, TTLL5, TUBGCP3, TUBGCP4, TULP1, TUT4,
TWF1, U2SURP, UBE2K, UBTF, UBXN8, UFD1, VAMP1, VPS13C, VPS45, VPS50, WDR45B, WNT3, ZC3H7B, ZFR, ZIC1, ZKSCAN5, ZNF10, ZNF142, ZNF146, ZNF157, ZNF440, ZNF471, ZNF780B, ZNF81, ZNF839

Down-regulated or lower (300):
TSHR, TRAM2, TLN2, CLN3, TULP2, GCC1, DNAJB12, CCL24, SLC35F6, NUP88, PKMYT1, KDM4A, NPY4R, SYNJ2, SOCS2, MC5R, SRY, ESRRB, MUC4, CCDC15, PSPN, PCCA, FGFBP1, DDO, CACNA1F,
FOXL1, ABCF2, SLC7A8, GFRA3, SCNN1D, GCC2, MCUB, MRTFA, UTP11, SEC14L4, SLC25A37, DRD2, YPEL1, FTO, DYNC2H1, UTP25, ADAM22, ABTB2, CHORDC1, MMUT, ODF1, DOT1L, SUCLG2, SERPINE1, ZC4H2,
PCNX2, CD302, NPAP1, MAP2K1, HSPA14, DNAAF8, TSSK2, FSCN3, FAIM2, CATSPERG, TWF2, HRC, FBXW11, CYP39A1, ACE, TRIM33, CHRNA3, NAA80, NPBWR2, PEX7, RELA, CDC20, PHACTR4, PPP2R5D, RND3,
LLGL1, GNA11, XKR8, FAM3A, ACOT11, HOXB8, FOXI1, HAT1, EIF1, RPL23, ARID4B, DBNDD1, G6PC2, OBSCN, JAK2, KMT2D, GPR137, B4GALT1, BMPR1A, FEN1, POP1, E2F1, THOC1, OR3A2, ELAC2,
MTMR4, IL1RAPL2, DNAJC16, BAG2, THAP4, SPACA1, CEACAM7, SLC1A7, EDAR, ATP6V0A4, DIAPH1, ELF1, ZNF3, COA3, PRDM5, HTR7, SIGLEC9, FKBP1B, NSUN7, PRPF18, CYBRD1, HTR1B, MTCH2, CDC6, MKRN3,
RPS6KA4, HADHA, KIR3DL1, ETV3, NENF, COG7, SRC, QTRT1, ANK1, MS4A2, ACP2, KCNA2, SMCP, TDRD12, SCAMP2, PCIF1, REL, SYMPK, RNF170, H6PD, OR10C1, TLE1, DNAH7, ABCC3, RPL7A,
INTS14, OR2H1, TRAIP, LMOD1, APOBEC3G, BCL7B, TMUB2, CCAR2, PLA2G3, KIR3DX1, AMH, ARSL, BAD, GEMIN8, RUNX2, ABHD8, PGAM1, CACNA1E, ACRV1, CRY2, PARM1, CAPN11, MYO15A, ARHGEF38, MYCNOS,
MTFR1, PROX1, BRF2, TCEAL2, RER1, HSPA1L, FAM182B, MYL4, KDM1A, GLB1, SAP30, GABPB1, MMP19, ST8SIA3, ATP5F1C, BBOF1, HFE, H2AZ2, GPLD1, MTA2, FZD9, BAZ2B, RGS13, TSSK1B, CHST3,
BUB1, RRAS, ASRGL1, ZCCHC10, NUBP2, PAK6, FMNL1, ASNSD1, SAGE1, CARTPT, SCRN3, DDX43, TRMT2B, SETMAR, TACC1, FAM215A, NHLH2, SLIT1, LIMK2, CRYGB, TMEM50A, HESX1, GADD45A, MEAK7, NAE1,
CIAO2B, AUNIP, SLC49A3, GALR3, SEPHS1, SEMA4G, RBMY2FP, KIFBP, BMP8A, LENEP, MGAT2, PLA2G5, PKNOX2, CCT8L2, AANAT, TIMELESS, TAAR3P, RNF13, TFDP3, DALRD3, PCDHA5, GATA1, GLRA2, GPR132, SIRT4,
TUBB7P, BIRC5, PSEN1, KIFC1, TRIM28, BCAS2, SSB, OR2F1, GHSR, HGH1, CDK9, HS3ST3B1, ZNF611, ANGEL2, UBXN4, TEX10, CYTH1, STX1A, GABRQ, AKAP6, ZMYND10, ACADS, DDX52, RWDD2A, FANCC,
PIK3R3, AZGP1P1, ERC2-IT1, RIPK2, DSCAM, FHL2, PASK, CPSF1, CNNM1, NRAS, MAU2, OXT, CACNB1, SLC5A5, RXFP3, ZDHHC13, RPL3L, RIC3, SARDH, TNNI3K, PACC1, TCTA, ONECUT1, CHIA, SLC12A8
